Organism: Homo sapiens
Source: Harmonizome dataset Tahoe Therapeutics Tahoe 100M Perturbation Atlas
Set type: drug perturbation
Association: gene-drug perturbation associations by differential expression of gene following drug perturbation
Measurement: gene expression by RNA-seq

Increased expression (100):
- LMO7 (LIM domain 7)
- GCLC (glutamate-cysteine ligase catalytic subunit)
- HSP90AA1 (heat shock protein 90 alpha family class A member 1)
- ZSWIM6 (zinc finger SWIM-type containing 6)
- INTS6 (integrator complex subunit 6)
- VMP1 (vacuole membrane protein 1)
- CYP3A5 (cytochrome P450 family 3 subfamily A member 5)
- CTNNA1 (catenin alpha 1)
- SMAD3 (SMAD family member 3)
- AKAP13 (A-kinase anchoring protein 13)
- EXT1 (exostosin glycosyltransferase 1)
- RAB7A (RAB7A, member RAS oncogene family)
- ARIH1 (ariadne RBR E3 ubiquitin protein ligase 1)
- RIGI (RNA sensor RIG-I)
- HSPH1 (heat shock protein family H (Hsp110) member 1)
- DIAPH1 (diaphanous related formin 1)
- HKDC1 (hexokinase domain containing 1)
- SIK3 (SIK family kinase 3)
- TJP1 (tight junction protein 1)
- SQSTM1 (sequestosome 1)
- STS (steroid sulfatase)
- KYNU (kynureninase)
- PLSCR2 (phospholipid scramblase 2)
- ERN1 (endoplasmic reticulum to nucleus signaling 1)
- TOP1 (DNA topoisomerase I)
- TMC5 (transmembrane channel like 5)
- ELOF1 (elongation factor 1)
- PARP14 (poly(ADP-ribose) polymerase family member 14)
- NFAT5 (nuclear factor of activated T cells 5)
- ITGA2 (integrin subunit alpha 2)
- PLIN2 (perilipin 2)
- SAMD9 (sterile alpha motif domain containing 9)
- LPP (LIM domain containing preferred translocation partner in lipoma)
- EIF3A (eukaryotic translation initiation factor 3 subunit A)
- BAZ1A (bromodomain adjacent to zinc finger domain 1A)
- PHF3 (PHD finger protein 3)
- SIPA1L2 (signal induced proliferation associated 1 like 2)
- MX2 (MX dynamin like GTPase 2)
- TM4SF19 (transmembrane 4 L six family member 19)
- LIMA1 (LIM domain and actin binding 1)
- HSP90AB1 (heat shock protein 90 alpha family class B member 1)
- GK (glycerol kinase)
- RASAL2 (RAS protein activator like 2)
- RPS6KA3 (ribosomal protein S6 kinase A3)
- SP100 (SP100 nuclear body protein)
- POF1B (POF1B actin binding protein)
- CATSPERB (catsper channel auxiliary subunit beta)
- UBAP2 (ubiquitin associated protein 2)
- GULP1 (GULP PTB domain containing engulfment adaptor 1)
- SLK (STE20 like kinase)
- JUN (Jun proto-oncogene, AP-1 transcription factor subunit)
- MCTP1 (multiple C2 and transmembrane domain containing 1)
- MAP7 (microtubule associated protein 7)
- FHIT (fragile histidine triad diadenosine triphosphatase)
- RFFL (ring finger and FYVE like domain containing E3 ubiquitin protein ligase)
- SPATA13 (spermatogenesis associated 13)
- MX1 (MX dynamin like GTPase 1)
- CEMIP (cell migration inducing hyaluronidase 1)
- MGAT5 (alpha-1,6-mannosylglycoprotein 6-beta-N-acetylglucosaminyltransferase)
- FNIP2 (folliculin interacting protein 2)
- RAPGEF2 (Rap guanine nucleotide exchange factor 2)
- EIF4G3 (eukaryotic translation initiation factor 4 gamma 3)
- ZC3H13 (zinc finger CCCH-type containing 13)
- PITPNC1 (phosphatidylinositol transfer protein cytoplasmic 1)
- SLC7A1 (solute carrier family 7 member 1)
- CYSTM1 (cysteine rich transmembrane module containing 1)
- RNF213 (ring finger protein 213)
- IMMP2L (inner mitochondrial membrane peptidase subunit 2)
- PDZD8 (PDZ domain containing 8)
- PCCA (propionyl-CoA carboxylase subunit alpha)
- DUSP10 (dual specificity phosphatase 10)
- PDLIM5 (PDZ and LIM domain 5)
- DIP2B (DIP2 acetate--CoA ligase B (putative))
- HCN1 (hyperpolarization activated cyclic nucleotide gated potassium channel 1)
- POU2F2 (POU class 2 homeobox 2)
- IFIT3 (interferon induced protein with tetratricopeptide repeats 3)
- MAP3K5 (mitogen-activated protein kinase kinase kinase 5)
- ALCAM (activated leukocyte cell adhesion molecule)
- RPL7L1 (ribosomal protein L7 like 1)
- MCU (mitochondrial calcium uniporter)
- GMDS (GDP-mannose 4,6-dehydratase)
- AREG (amphiregulin)
- BAIAP2L1 (BAR/IMD domain containing adaptor protein 2 like 1)
- HOMER1 (homer scaffold protein 1)
- SHB (SH2 domain containing adaptor protein B)
- PPP1R15A (protein phosphatase 1 regulatory subunit 15A)
- SET (SET nuclear proto-oncogene)
- SIPA1L1 (signal induced proliferation associated 1 like 1)
- THOC2 (THO complex subunit 2)
- CXCL8 (C-X-C motif chemokine ligand 8)
- CRY1 (cryptochrome circadian regulator 1)
- FOXO1 (forkhead box O1)
- APLP2 (amyloid beta precursor like protein 2)
- MYO5B (myosin VB)
- FOSB (FosB proto-oncogene, AP-1 transcription factor subunit)
- LAMA4 (laminin subunit alpha 4)
- TTC19 (tetratricopeptide repeat domain 19)
- MYO1E (myosin IE)
- DST (dystonin)
- PSME4 (proteasome activator subunit 4)

Decreased expression (100):
HSP90B1 GAPDH ZMYND8 PDIA3 TXNIP P4HB NDRG1 TPT1 PTMA HSPA5 RHOBTB3 P4HA1 HLA-B PABPC1 RNF149 MBNL2 PTBP3 ZKSCAN1 TOP2A B2M ERO1A RUNX1 RBM39 CALR SREBF2
ERRFI1 NCKAP5 PGK1 ELF3 H1-0 RNF43 GPRC5A FNIP1 GFPT1 FNDC3A N4BP2L2 AP3B1 PTEN TMPRSS4 EHF IRF1 CD46 PKM ACBD3 WDR45B AHI1 CHST11 AHNAK ABHD2 NUCB2
POLR2A TSC22D2 S100A10 UBC DIAPH3 CANX TFG GNAS EZR AGR2 TMSB10 NCOR1 YWHAZ PERP ATP2C2 HLA-C GRAMD2B SNTB1 MBOAT2 UFM1 PDIA4 PRELID2 TM9SF2 ZMYM2 FNDC3B
COG6 MKI67 GOLGA2 WSB1 HELZ MEIS2 HDLBP CCNL1 PDIA6 SMC4 SEC24D NPEPPS BCLAF1 TPM4 EPB41 UBAC2 ANKHD1 RAB11FIP1 CENPF OGA DNAJC3 PDK3 GBE1 UBR2 ZDHHC20

Gene list: Tomivosertib_COLO 205
Tomivosertib perturbation in COLO 205 cell line (Tahoe Therapeutics)
